Gene list: CPC001 HA1E 24H-ag 494-10.0
Species: Homo sapiens
Database: Enrichr library LINCS L1000 Chem Pert
Set type: genes differentially expressed after treatment with a drug or compound
Resource: https://clue.io/

Up-regulated or higher (35):
- ADAM10 (ADAM metallopeptidase domain 10)
- ADH5 (alcohol dehydrogenase 5 (class III), chi polypeptide)
- ARID4B (AT-rich interaction domain 4B)
- ASMTL (acetylserotonin O-methyltransferase like)
- CA14 (carbonic anhydrase 14)
- CBX8 (chromobox 8)
- CD40 (CD40 molecule)
- CDC42EP1 (CDC42 effector protein 1)
- CMPK1 (cytidine/uridine monophosphate kinase 1)
- COLGALT2 (collagen beta(1-O)galactosyltransferase 2)
- CRY2 (cryptochrome circadian regulator 2)
- CYP2J2 (cytochrome P450 family 2 subfamily J member 2)
- DNAH3 (dynein axonemal heavy chain 3)
- GADD45B (growth arrest and DNA damage inducible beta)
- GHR (growth hormone receptor)
- GPATCH1 (G-patch domain containing 1)
- GRTP1 (growth hormone regulated TBC protein 1)
- GUCY1B1 (guanylate cyclase 1 soluble subunit beta 1)
- GUCY1B2 (guanylate cyclase 1 soluble subunit beta 2 (pseudogene))
- HDC (histidine decarboxylase)
- IGF1R (insulin like growth factor 1 receptor)
- MAP7D1 (MAP7 domain containing 1)
- MAPRE3 (microtubule associated protein RP/EB family member 3)
- NKAPD1 (NKAP domain containing 1)
- NR0B2 (nuclear receptor subfamily 0 group B member 2)
- PMAIP1 (phorbol-12-myristate-13-acetate-induced protein 1)
- PTK2B (protein tyrosine kinase 2 beta)
- SIGLEC8 (sialic acid binding Ig like lectin 8)
- SMC4 (structural maintenance of chromosomes 4)
- SPICE1 (spindle and centriole associated protein 1)
- STIMATE (STIM activating enhancer)
- VCAN (versican)
- VPS26C (VPS26 endosomal protein sorting factor C)
- XPNPEP2 (X-prolyl aminopeptidase 2)
- ZNF821 (zinc finger protein 821)

Down-regulated or lower (51):
ABCC6, ABCE1, ADRA2A, ADRA2B, AP1M2, APMAP, APOC4, ARHGAP28, ASGR2, BRCA2, CD24, CDC14B, CHD7, CLN3, CNOT7, CTBS, CTDP1, CYSLTR2, DAXX, DCTN3, DHRS2, ENPP1, FAM184A, FERMT2, GATA1,
GULP1, HHEX, HLA-DRA, HNRNPH2, IFT81, INPP5D, IPO7, MAP2K2, MTMR7, NBR1, NCR3, NOTCH1, NPAS2, NRCAM, P2RY14, P2RY2, P4HA2, PDE4DIP, PPAN, PPWD1, PVRIG, RBCK1, SIRT5, SPDL1, TMEM230,
XBP1
